# CPC011 A375 6H-wortmannin-10.0

Organism: Homo sapiens
Source: Enrichr library LINCS L1000 Chem Pert
Set type: genes differentially expressed after treatment with a drug or compound
Resource: https://clue.io/

Up-regulated or higher (136):
ABHD2, ACTB, ADAM20, ADD1, ADD3, ADGRL4, ADM, AGL, AKAP13, ALDOB, ALG12, APBA1, APBB1, APOBR, APOC1, APOE, APPBP2, AQP1, AR, ARHGAP33, ARHGEF15, ARHGEF16, ARHGEF3, ARID5B, ARIH1,
ASIC2, ATP2C1, B9D2, BABAM2, BDH2, BMP10, C1orf54, CA3, CACNG5, CADM4, CAPN10, CARMIL1, CASC3, CAV1, CAV2, CCDC106, CCHCR1, CCL19, CCL25, CCND1, CDC45, CDK12, CDKN2D, CEBPD, CEP72,
CFAP410, CFLAR, CHRNA3, CHRNG, CLDN15, CLDN7, CNMD, CPNE6, CRISP1, CYP17A1, CYP2C9, CYP3A43, CYP51A1, CYSLTR2, DACH1, DCAF6, DHRS12, DMWD, DUS1L, EGFR, EI24, EIF1AX, EPHA3, EPOR, EPS15L1,
ESD, FAM53C, FBXO9, FGFR2, FOXG1, FPR2, FZD1, GARRE1, GCAT, GREM2, GTPBP1, HACD3, HAUS5, HBB, HDGFL3, HFE, HIRA, HLF, HSD17B11, IDH2, IGSF9B, ILK, KIF5C, KLHL11, LAMB4,
MPC2, MTCL1, MYC, NNT, NOS3, NOSIP, NOTCH1, NQO2, NR3C1, NTRK2, OGFRL1, PKP3, POU5F1P4, PPP1R17, PSMA7, PTK2B, PWP1, RAD9A, RAP1GAP, RBM6, REG1CP, RUSF1, RUVBL1, SLC14A2, SMC1A,
SORBS3, STK10, SYK, TANC2, TCERG1, TFDP1, TMCO1, TP53BP1, TPI1, VAV3, VWA7

Down-regulated or lower (100):
ACO2, ACTL7A, AKAP13, ALDH6A1, APOA1, APOOL, ARHGAP25, ARL1, ASF1A, ASGR2, ASS1, ATP6V0C, ATP6V1D, BCL6, BCLAF1, BIRC5, BRD3OS, BZW1, C14orf93, CALM1, CAPNS1, CASKIN2, CCL18, CD163, CD320,
CES1P1, CFLAR, CHD8, CHEK2, CLDN11, CLUL1, COL11A1, COX7C, CPA2, CRB1, CTNNA2, DEFB1, DHRS9, DPF2, DPYSL4, DST, EED, ELAVL4, ELK4, ERG28, GINS3, GNAS, GTF2E1, GYG2, HFE,
HHLA1, HOXB8, HSPH1, HTR2C, HTR3A, IDH3G, IFT122, IGFBP1, IL16, ING1, ITFG2, ITGA2, JMJD7, KRT31, LDAH, LINC01565, LMF2, LMX1B, MACF1, MARS1, MELK, MOG, MPP3, MYCBP, NOS2,
NPRL2, NPRL3, PARM1, PDGFRA, PDLIM1, PDPK1, PIGB, POLG2, PSG3, RAB11FIP2, RFC5, SMNDC1, SMYD3, TANK, TAPBPL, TBC1D1, TBC1D9, TMEM161A, TRMT5, ULK2, ZNF586, ZWILCH, ZWINT, ZXDB, ZXDC
